# LJP009 HCC515 24H-CC-401-10

Organism: Homo sapiens
Source: Enrichr library LINCS L1000 Chem Pert
Set type: genes differentially expressed after treatment with a drug or compound
Resource: https://clue.io/

Up-regulated or higher (65):
- ACOT9 (acyl-CoA thioesterase 9)
- ADGRG2 (adhesion G protein-coupled receptor G2)
- ANKRD28 (ankyrin repeat domain 28)
- APLP2 (amyloid beta precursor like protein 2)
- APOD (apolipoprotein D)
- ARHGAP29 (Rho GTPase activating protein 29)
- AURKA (aurora kinase A)
- C6orf62 (chromosome 6 open reading frame 62)
- CAPNS1 (calpain small subunit 1)
- CAV1 (caveolin 1)
- CAV2 (caveolin 2)
- CCNB2 (cyclin B2)
- CCND2 (cyclin D2)
- CDC20 (cell division cycle 20)
- CITED2 (Cbp/p300 interacting transactivator with ED-rich tail 2)
- CLIC4 (CLIC family member 4)
- CRIP1 (cysteine rich protein 1)
- CRISP3 (cysteine rich secretory protein 3)
- CST6 (cystatin E/M)
- DEFB1 (defensin beta 1)
- DHRS7 (dehydrogenase/reductase 7)
- DPT (dermatopontin)
- DUSP3 (dual specificity phosphatase 3)
- EIF4B (eukaryotic translation initiation factor 4B)
- EMP3 (epithelial membrane protein 3 (MAM blood group))
- EXOSC4 (exosome component 4)
- FAM117A (family with sequence similarity 117 member A)
- FCGRT (Fc gamma receptor and transporter)
- GAL (galanin and GMAP prepropeptide)
- GPX3 (glutathione peroxidase 3)
- H1-0 (H1.0 linker histone)
- HBB (hemoglobin subunit beta)
- HDAC6 (histone deacetylase 6)
- HOXB2 (homeobox B2)
- HSD17B11 (hydroxysteroid 17-beta dehydrogenase 11)
- HTATIP2 (HIV-1 Tat interactive protein 2)
- ILK (integrin linked kinase)
- KIF14 (kinesin family member 14)
- KIF20A (kinesin family member 20A)
- LPAR1 (lysophosphatidic acid receptor 1)
- MALL (mal, T cell differentiation protein like)
- MPP1 (MAGUK p55 scaffold protein 1)
- MYCN (MYCN proto-oncogene, bHLH transcription factor)
- PLAC8 (placenta associated 8)
- PRKCB (protein kinase C beta)
- PSMD10 (proteasome 26S subunit, non-ATPase 10)
- PXMP2 (peroxisomal membrane protein 2)
- RFX5 (regulatory factor X5)
- RHOA (ras homolog family member A)
- RPS6KA2 (ribosomal protein S6 kinase A2)
- S100A2 (S100 calcium binding protein A2)
- SCNN1A (sodium channel epithelial 1 subunit alpha)
- SEC22B (SEC22 homolog B, vesicle trafficking protein)
- SLC7A11 (solute carrier family 7 member 11)
- SLPI (secretory leukocyte peptidase inhibitor)
- SPRED2 (sprouty related EVH1 domain containing 2)
- TES (testin LIM domain protein)
- TMEM176B (transmembrane protein 176B)
- TMT1A (thiol methyltransferase 1A)
- TSC22D3 (TSC22 domain family member 3)
- TSPAN1 (tetraspanin 1)
- TSPAN8 (tetraspanin 8)
- UCHL1 (ubiquitin C-terminal hydrolase L1)
- WDTC1 (WD and tetratricopeptide repeats 1)
- WFDC2 (WAP four-disulfide core domain 2)

Down-regulated or lower (60):
- AKAP12 (A-kinase anchoring protein 12)
- AMIGO2 (adhesion molecule with Ig like domain 2)
- ARL4C (ARF like GTPase 4C)
- ATP1B1 (ATPase Na+/K+ transporting subunit beta 1)
- BTBD3 (BTB domain containing 3)
- CADM1 (cell adhesion molecule 1)
- CALD1 (caldesmon 1)
- CDH2 (cadherin 2)
- DACT1 (dishevelled binding antagonist of beta catenin 1)
- DDX21 (DExD-box helicase 21)
- DDX3Y (DEAD-box helicase 3 Y-linked)
- DIPK1A (divergent protein kinase domain 1A)
- DLX2 (distal-less homeobox 2)
- DMD (dystrophin)
- DOCK10 (dedicator of cytokinesis 10)
- EDNRB (endothelin receptor type B)
- EIF5A (eukaryotic translation initiation factor 5A)
- ENC1 (ectodermal-neural cortex 1)
- FABP7 (fatty acid binding protein 7)
- FAM162A (family with sequence similarity 162 member A)
- FBXO11 (F-box protein 11)
- GOLGA8A (golgin A8 family member A)
- GPNMB (glycoprotein nmb)
- H4C3 (H4 clustered histone 3)
- HILPDA (hypoxia inducible lipid droplet associated)
- HSPD1 (heat shock protein family D (Hsp60) member 1)
- IFRD2 (interferon related developmental regulator 2)
- IGL (immunoglobulin lambda locus)
- IL17RB (interleukin 17 receptor B)
- KDM3A (lysine demethylase 3A)
- LGALS3BP (galectin 3 binding protein)
- LUM (lumican)
- MAF (MAF bZIP transcription factor)
- MBP (myelin basic protein)
- MRTO4 (MRT4 homolog, ribosome maturation factor)
- MTCL1 (microtubule crosslinking factor 1)
- MYC (MYC proto-oncogene, bHLH transcription factor)
- NFKBIA (NFKB inhibitor alpha)
- NOLC1 (nucleolar and coiled-body phosphoprotein 1)
- NRCAM (neuronal cell adhesion molecule)
- PCNA (proliferating cell nuclear antigen)
- PLAT (plasminogen activator, tissue type)
- PLP1 (proteolipid protein 1)
- QPCT (glutaminyl-peptide cyclotransferase)
- RFC2 (replication factor C subunit 2)
- RGS2 (regulator of G protein signaling 2)
- SGK1 (serum/glucocorticoid regulated kinase 1)
- SH3YL1 (SH3 and SYLF domain containing 1)
- SIK1 (salt inducible kinase 1)
- SPP1 (secreted phosphoprotein 1)
- SRSF6 (serine and arginine rich splicing factor 6)
- SYNM (synemin)
- TARBP1 (tRNA guanosine 2 -O-methyltransferase TARBP1)
- TFRC (transferrin receptor)
- TGFBR3 (transforming growth factor beta receptor 3)
- TNFRSF21 (TNF receptor superfamily member 21)
- VDAC1 (voltage dependent anion channel 1)
- WWTR1 (WW domain containing transcription regulator 1)
- ZNF274 (zinc finger protein 274)
- ZNF331 (zinc finger protein 331)
